Organism: Homo sapiens
Source: Enrichr library HDSigDB Human 2021
Set type: gene signatures collected for Huntington's disease research
Resource: https://www.hdinhd.org/

Genes (529):
ABCA7, ABCD2, ABCD4, ACSL4, ACTA1, ADAM8, ADD3, ADGRL3, ADM2, AFG3L1P, AGAP1, AGER, AHNAK, ALDH1L2, ALKBH6, AMDHD2, AMN1, AMY1A, AMY1B, AMY1C, AMY2A, AMY2B, ANAPC2, ANGPT1, ANK2,
ANK3, ANKLE1, ANKRD10, ANKRD13D, ANKRD23, ANKS3, AOC3, AP5Z1, APBB3, APOBEC3B, APOBEC3D, APOBEC3F, APOBEC3G, APOBEC3H, ARFRP1, ARHGAP33, ARHGEF6, ARRDC1, ARSA, ASB16, ASIC3, ASNS, ASPSCR1, ASS1, ATAD3A,
ATAD3B, ATAD3C, ATAT1, ATF3, ATN1, ATP13A1, ATP1B2, ATP2A1, ATXN7L2, BACH2, BAIAP3, BASP1, BCAT1, BCHE, BICDL1, BMP6, BNIP3L, BORCS8-MEF2B, BRICD5, BSCL2, BTNL9, C2CD2L, CA2, CACNG8, CALCRL,
CALML4, CAMTA2, CAPN15, CARD14, CARD9, CARMIL2, CATSPERQ, CCDC150, CCDC24, CCND2, CDC14A, CDH1, CDH24, CDK11A, CDK11B, CDKN1A, CEACAM19, CEL, CENATAC, CES3, CFAP44, CFAP97, CFP, CHAC1, CIC,
CIITA, CIMAP1B, CLASRP, CLCN2, CLCN6, CLDN15, CLIC4, CLK2, CLU, CNKSR1, CNTN1, COL11A2, CORO2A, COX20, CRTC1, CRYL1, CSAD, CSNK1D, CTH, CYP27B1, CYP2D6, CYP2D7, CYP2E1, CYTH2, DARS2,
DCLK1, DDIT4, DDR2, DDX51, DENND4B, DEPTOR, DERL3, DGCR8, DHRS3, DLG4, DMAP1, DMPK, DNAH17, DOCK11, DOK3, DPP7, DRC3, DSC2, DUS3L, E4F1, ECHDC2, ECM1, EDIL3, EEF1A2, EIF4E3,
ELMO3, EMP3, ENO3, ENPP2, FAM131B, FBXL8, FCSK, FGF17, FGFR3, FHIP2B, FKBP11, FLT1, FN3K, FSCN1, GALT, GATD1, GDPD3, GNB3, GNG12, GNG2, GNPTG, GP1BA, GPM6A, GRIN2C, GRIN3B,
GUCY1B2, H1-0, HAUS5, HCN3, HEMK1, HEXD, HGS, HHIP, HLA-DOB, HOXA-AS3, HOXA11-AS, HOXA2, HOXA3, HOXA4, HOXB3, HOXD10, HOXD9, HPCAL4, HSPA13, HSPB9, IDUA, IFI30, IFITM1, IFITM3, IKBKG,
IL11RA, IL18BP, IL6R, INPP5E, INPP5J, INSIG1, IQGAP2, IRF9, ISG20, ITFG2, ITGA4, ITGA9, ITIH4, IZUMO4, JDP2, JMJD7-PLA2G4B, KCNAB3, KCNC3, KCNJ14, KHDC4, KIF18B, KMT2B, KRT8, L3MBTL1, LAT,
LBH, LEAP2, LGALS8, LGALS9, LGALS9B, LGALS9C, LILRA1, LILRA2, LILRA3, LILRA4, LILRA6, LILRB1, LILRB2, LILRB5, LIMA1, LIN37, LINC01089, LMNTD2, LPAR2, LPIN3, LRATD2, LRBA, LRCH4, LRIT3, LRP1,
LRP2, LRP5, LRRC14, LRRC37A, LRRC37A2, LRRC37A3, LRRC37B, LRRC45, LRRC8D, LTBP3, LTK, LZTR1, MAFG, MAPK12, MASP2, MC1R, MCOLN1, MCOLN3, MCRIP2, MDFIC, MDM4, MEF2B, MET, MGAT3, MICAL1,
MICALL2, MIGA2, MIIP, MINK1, MMP2, MMP23B, MMP25, MNMIP1, MRNIP, MROH1, MROH6, MSANTD2, MST1, MST1L, MTHFD2, MUC1, MXD3, MXRA8, MYH3, MYOF, NAGK, NAIP, NAPRT, NAPSA, NDOR1,
NEURL4, NHLH1, NID2, NLGN2, NLGN3, NOL3, NRCAM, NSUN5, NSUN5P2, NUTM2A, NUTM2B, NUTM2D, NUTM2E, NUTM2F, NUTM2G, OVGP1, PABPC1L, PAQR6, PAQR8, PARP6, PAXX, PCED1A, PCK2, PCSK4, PDK1,
PEDS1, PEDS1-UBE2V1, PGAP3, PGM5, PHKG1, PHKG2, PHLDA2, PHLDB2, PHYKPL, PIF1, PIGQ, PLA2G4B, PLA2G6, PLAT, PLCB1, PLEKHG1, PLIN4, PLXNA3, PMFBP1, PNISR, PNKP, PNN, PNPLA7, PNPLA8, POLM,
POLN, PPP1R12C, PPP1R3E, PRKDC, PRKG1, PRKRIP1, PROCA1, PROCR, PROS1, PRR22, PRRT2, PRSS12, PSAT1, PTCH2, PTPRD, PUS1, QRICH2, QTRT1, RABL6, RAD9A, RAPGEFL1, RBFOX3, RBM14, RBM14-RBM4, RBP1,
REC8, RELT, RFNG, RHBDF1, RPS6KL1, RRP7A, RRP7BP, RSKR, RSRP1, S100A1, SAMD11, SAPCD1, SARS2, SEMA3E, SEMA6B, SERPINF1, SESN2, SETD6, SFI1, SFRP1, SGSM2, SH2B1, SH3YL1, SIRT7, SLC16A8,
SLC25A16, SLC25A24, SLC25A27, SLC25A35, SLC26A6, SLC27A3, SLC2A12, SLC2A14, SLC2A3, SLC35F1, SLC39A10, SLC6A4, SLC7A11, SLC9A3, SLFN5, SLFNL1, SMAD6, SMARCA1, SMPD3, SMTN, SNAPC4, SNHG20, SNHG3, SNHG7, SNTB1,
SPACA6, SPARC, SPATA20, SPG7, SPMIP1, SPNS2, SPOCK3, SPRN, SRPK3, STAG3, STX1A, SULT1A1, SULT1A2, SULT1A3, SULT1A4, SYNE1, TAF1D, TAGLN, TAMALIN, TBKBP1, TCAP, TCF24, TDRD6, TEDC1, TEPSIN,
TET1, TGM1, TGM2, THUMPD3-AS1, TJAP1, TMCC3, TMCO6, TMEM138, TMEM145, TMEM175, TMEM191B, TMEM191C, TMEM198B, TMEM234, TMEM255A, TMEM259, TMEM47, TMEM86B, TMEM91, TMPRSS6, TMT1A, TNFRSF13C, TNFRSF25, TNK2, TNPO2,
TONSL, TOP3B, TOR4A, TRABD, TRAPPC14, TREX2, TRIM3, TRIM50, TRMT1, TRMU, TROAP, TRPV1, TSC22D3, TSPAN2, TSPYL2, TTC33, TUBG2, TYK2, U2AF1, U2AF1L4, UBALD1, UBAP1L, UBASH3B, UBXN11, UCKL1,
UCP3, ULK1, ULK3, VAMP1, VCAN, VILL, VIPR1, VLDLR, VPS9D1, WASH2P, WASH3P, WASH4P, WASH6P, WASHC1, WBP1, WDR62, WNK4, ZBTB48, ZC3H6, ZDHHC11, ZDHHC11B, ZDHHC8, ZGLP1, ZGPAT, ZMYND10,
ZNF217, ZNF276, ZNF512B, ZNF746

Gene set: Genes Changed In mutHtt Expressing HEK293 Cells GSE78928
Study: GSE78928
